Gene set: BRD-K88378636_withaferin-a_LNCAP_3_h_3.33_um
Species: Homo sapiens
Database: Harmonizome dataset LINCS L1000 CMAP Signatures of Differentially Expressed Genes for Small Molecules
Set type: small molecule perturbation
Association: gene-small molecule associations by differential expression of gene following small molecule perturbation
Measurement: gene expression by L1000 assay

Increased expression (51):
- 1060P11.3
- ABCB4 (ATP binding cassette subfamily B member 4)
- AGR2 (anterior gradient 2, protein disulphide isomerase family member)
- AKR1C1 (aldo-keto reductase family 1 member C1)
- AKR1C2 (aldo-keto reductase family 1 member C2)
- ALDH1A1 (aldehyde dehydrogenase 1 family member A1)
- BAG3 (BAG cochaperone 3)
- CAST (calpastatin)
- CDKN1A (cyclin dependent kinase inhibitor 1A)
- CHAC1 (ChaC glutathione specific gamma-glutamylcyclotransferase 1)
- COL9A3 (collagen type IX alpha 3 chain)
- DDIT4 (DNA damage inducible transcript 4)
- DNAJA1 (DnaJ heat shock protein family (Hsp40) member A1)
- DNAJB1 (DnaJ heat shock protein family (Hsp40) member B1)
- DNAJB4 (DnaJ heat shock protein family (Hsp40) member B4)
- FGFR3 (fibroblast growth factor receptor 3)
- GCLM (glutamate-cysteine ligase modifier subunit)
- GNG11 (G protein subunit gamma 11)
- HMOX1 (heme oxygenase 1)
- HSPA1A (heat shock protein family A (Hsp70) member 1A)
- HSPA6 (heat shock protein family A (Hsp70) member 6)
- HSPA8 (heat shock protein family A (Hsp70) member 8)
- HSPH1 (heat shock protein family H (Hsp110) member 1)
- ID1 (inhibitor of DNA binding 1)
- ID3 (inhibitor of DNA binding 3)
- IER5 (immediate early response 5)
- IGHM (immunoglobulin heavy constant mu)
- ITGA6 (integrin subunit alpha 6)
- JMJD6 (jumonji domain containing 6, arginine demethylase and lysine hydroxylase)
- JUNB (JunB proto-oncogene, AP-1 transcription factor subunit)
- KDM5A (lysine demethylase 5A)
- KRT19 (keratin 19)
- KRT6A (keratin 6A)
- MAP7 (microtubule associated protein 7)
- MAST4 (microtubule associated serine/threonine kinase family member 4)
- ME1 (malic enzyme 1)
- MEF2C (myocyte enhancer factor 2C)
- NFKBIE (NFKB inhibitor epsilon)
- PCDH9 (protocadherin 9)
- PECAM1 (platelet and endothelial cell adhesion molecule 1)
- PLA2G2A (phospholipase A2 group IIA)
- PPP1R15A (protein phosphatase 1 regulatory subunit 15A)
- PRKD2 (protein kinase D2)
- RABEP2 (rabaptin, RAB GTPase binding effector protein 2)
- S100A14 (S100 calcium binding protein A14)
- SERPINB5 (serpin family B member 5)
- SFN (stratifin)
- SLC7A11 (solute carrier family 7 member 11)
- TGFBR2 (transforming growth factor beta receptor 2)
- TRIB3 (tribbles pseudokinase 3)
- ZFP36 (ZFP36 zinc finger CCCH-type)

Decreased expression (39):
- APOBEC3B (apolipoprotein B mRNA editing enzyme catalytic subunit 3B)
- ARMCX2 (armadillo repeat containing X-linked 2)
- CCL20 (C-C motif chemokine ligand 20)
- CLDN3 (claudin 3)
- CPM (carboxypeptidase M)
- CTSK (cathepsin K)
- CYP1B1 (cytochrome P450 family 1 subfamily B member 1)
- DCN (decorin)
- EGFR (epidermal growth factor receptor)
- FOLR1 (folate receptor alpha)
- FUS (FUS DNA/RNA binding protein)
- GBP1 (guanylate binding protein 1)
- IGFBP2 (insulin like growth factor binding protein 2)
- IGFBP3 (insulin like growth factor binding protein 3)
- IGFBP5 (insulin like growth factor binding protein 5)
- LAMP1 (lysosome associated membrane protein 1)
- LAMP2 (lysosome associated membrane protein 2)
- LGALS3BP (galectin 3 binding protein)
- LRRC17 (leucine rich repeat containing 17)
- LTF (lactotransferrin)
- NCK1 (NCK adaptor protein 1)
- NPTN (neuroplastin)
- PCP4 (Purkinje cell protein 4)
- PDE9A (phosphodiesterase 9A)
- PDGFRL (platelet derived growth factor receptor like)
- PDIA3 (protein disulfide isomerase family A member 3)
- PEG10 (paternally expressed 10)
- POSTN (periostin)
- RNF167 (ring finger protein 167)
- SCG2 (secretogranin II)
- SH3BGRL (SH3 domain binding glutamate rich protein like)
- SLC25A36 (solute carrier family 25 member 36)
- SNAP25 (synaptosome associated protein 25)
- SPARC (secreted protein acidic and cysteine rich)
- SULF1 (sulfatase 1)
- TMPRSS3 (transmembrane serine protease 3)
- TNFAIP6 (TNF alpha induced protein 6)
- TNS1 (tensin 1)
- WT1 (WT1 transcription factor)
